# CTTN

Organism: Homo sapiens
Source: CM4AI KOLF21J CRISPRi Gene Perturbation Atlas, Harmonizome

Up-regulated genes (272):
ACE2, ACTR3C, ADRA2A, AGBL1, AHCY, AIPL1, ANGPTL7, ANKRD22, ANKRD30A, ANKRD33, ANKRD61, ANKRD62, ARHGEF37, ASAH2, ASB14, ASCL2, ASCL5, ASPDH, ATOH8, B4GALNT2, BOD1, BRD7, BRDT, BTBD19, C13orf46,
C1QL3, C20orf202, C3orf80, C8orf33, C8orf48, C8orf74, CALCRL, CALHM3, CAPSL, CAV3, CCDC185, CCDC9B, CCL15, CCNA1, CCNY, CCSAP, CD3D, CD8B, CDK2, CDKN2A, CDO1, CEACAM21, CELA2A, CGB2, CHST3,
CIBAR2, CLK1, CLNS1A, COX7A1, COX7B2, CPA4, CPO, CRIPTO3, CRYGA, CSNK1G3, CTCF, CYP2C19, DAO, DCAF12L2, DCAF16, DCN, DDX53, DGAT2L6, DNAH9, DNAJB13, DNAJC28, DNAJC5B, DNPEP, EDN3, EFCAB11,
ELAVL4, EMC9, EPCIP, EPPIN, FABP9, FAM167A, FGF17, FKBP1C, FOLR2, FOXA2, FRG2C, FRMD6, FSTL3, FTH1, GAS2L3, GCNT3, GDA, GH1, GOLGA6B, GOLGA8J, GOLGA8N, GPAT2, GPHRB, GPR35, GPX2,
GYPB, H4C15, HBG2, HEATR9, HK3, HLA-E, HMX1, HMX3, HTD2, HUS1B, IDI2, IFITM1, IL21R, IRF7, IRX1, ISLR, KCNA5, KCNJ1, KNDC1, KRT13, KRTAP12-1, KRTCAP3, LAMA2, LAMB3, LDLRAD2,
LIPI, LOXL4, LRG1, LRTM3, LTF, MAB21L3, MAGEA12, MBOAT4, MCOLN3, MED24, MEIG1, MEIS1, METTL2A, MIA3, MIP, MMP12, MNMIP1, MOBP, MRPL55, MRPS6, MTTP, MUC20, MUC5B, MXRA7, MYO16,
NCBP2, NDST4, NEU1, NHLRC4, NKAPL, NKX1-2, NOAZFP, NSMF, NTRK2, NTSR1, NVL, OPCML, OR52E5, OR52K2, OR52N4, OR56B1, OR9Q1, OS9, OSGIN1, PADI1, PALMD, PCDHB11, PCDHGA11, PCP2, PF4V1,
PFN1, PGAP6, PGLYRP4, PHACTR3, PLCD3, PLCD4, POPDC2, PRDM1, PROP1, PRR15L, PRR33, PRSS37, RAB7B, RASL10B, RBM47, RBP3, RDH8, RERGL, RGS11, RILPL2, RMDN1, RPL10, RPL12, RPL3, RPL36AL,
RPL7A, RPS10, RPS8, S100A1, S100A5, SCAI, SCAND1, SCOC, SCRT2, SDR16C5, SEMA3G, SH2D4B, SIAH3, SIGLEC7, SLC26A9, SLC6A17, SMCO1, SMIM29, SNX5, SP5, SPATS1, SPDYC, SPMAP1, STARD6, STK33,
SULT1A3, SULT2A1, SUN1, SUPT7L, SYNGR1, SYTL4, TACR2, TAF7L, TAS2R50, TBC1D24, TDRD9, TECTB, TESPA1, THPO, THRSP, TMDD1, TMEFF2, TMEM154, TMEM176B, TMEM70, TNFRSF19, TNFSF15, TNFSF18, TRIM74, TSGA13,
TSPAN10, TSPAN16, TTC22, UBE2L5, UBE2S, UBXN10, UCP3, UNC45B, UNC5C, VCX3A, VXN, WFDC1, WFDC10A, WFDC9, YIPF7, ZC2HC1B, ZC3H18, ZC4H2, ZNF134, ZNF366, ZNF384, ZNF600
